# BRD-A19633847_PERHEXILINE MALEATE_VCAP_6.0_h_10.0_um

Organism: Homo sapiens
Source: Harmonizome dataset LINCS L1000 CMAP Signatures of Differentially Expressed Genes for Small Molecules
Set type: small molecule perturbation
Association: gene-small molecule associations by differential expression of gene following small molecule perturbation
Measurement: gene expression by L1000 assay

Increased expression (89):
- RHCG (Rh family C glycoprotein)
- HSD17B7 (hydroxysteroid 17-beta dehydrogenase 7)
- ACLY (ATP citrate lyase)
- ATF3 (activating transcription factor 3)
- NIBAN1 (niban apoptosis regulator 1)
- CETN2 (centrin 2)
- DEPP1 (DEPP autophagy regulator 1)
- HMGCR (3-hydroxy-3-methylglutaryl-CoA reductase)
- LPIN1 (lipin 1)
- CCNG2 (cyclin G2)
- DHCR7 (7-dehydrocholesterol reductase)
- G6PD (glucose-6-phosphate dehydrogenase)
- SREBF1 (sterol regulatory element binding transcription factor 1)
- DDIT3 (DNA damage inducible transcript 3)
- TMEM135 (transmembrane protein 135)
- AARS1 (alanyl-tRNA synthetase 1)
- SLC7A11 (solute carrier family 7 member 11)
- RDH11 (retinol dehydrogenase 11)
- ATP6AP1 (ATPase H+ transporting accessory protein 1)
- CYP51A1 (cytochrome P450 family 51 subfamily A member 1)
- SQLE (squalene epoxidase)
- SCD (stearoyl-CoA desaturase)
- CAV1 (caveolin 1)
- IDI1 (isopentenyl-diphosphate delta isomerase 1)
- ABHD4 (abhydrolase domain containing 4, N-acyl phospholipase B)
- ERG28 (ergosterol biosynthesis 28 homolog)
- HSPA1A (heat shock protein family A (Hsp70) member 1A)
- NEAT1 (nuclear paraspeckle assembly transcript 1)
- FADS1 (fatty acid desaturase 1)
- CHAC1 (ChaC glutathione specific gamma-glutamylcyclotransferase 1)
- LSS (lanosterol synthase)
- SPARC (secreted protein acidic and cysteine rich)
- FDFT1 (farnesyl-diphosphate farnesyltransferase 1)
- TUBA1A (tubulin alpha 1a)
- SLC35F2 (solute carrier family 35 member F2)
- ACSL1 (acyl-CoA synthetase long chain family member 1)
- TSC22D3 (TSC22 domain family member 3)
- FADS2 (fatty acid desaturase 2)
- HMOX1 (heme oxygenase 1)
- 1060P11.3
- BHLHE40 (basic helix-loop-helix family member e40)
- ACSL3 (acyl-CoA synthetase long chain family member 3)
- CRISPLD2 (cysteine rich secretory protein LCCL domain containing 2)
- FGFBP1 (fibroblast growth factor binding protein 1)
- NSDHL (NAD(P) dependent 3-beta-hydroxysteroid dehydrogenase NSDHL)
- CDKN1A (cyclin dependent kinase inhibitor 1A)
- NUPR1 (nuclear protein 1, transcriptional regulator)
- NPC1 (NPC intracellular cholesterol transporter 1)
- SCNN1A (sodium channel epithelial 1 subunit alpha)
- H1-0 (H1.0 linker histone)
- TRIB3 (tribbles pseudokinase 3)
- WBP2 (WW domain binding protein 2)
- DNAJB1 (DnaJ heat shock protein family (Hsp40) member B1)
- KLK11 (kallikrein related peptidase 11)
- LDLR (low density lipoprotein receptor)
- VGLL4 (vestigial like family member 4)
- ADIPOR2 (adiponectin receptor 2)
- DPYSL2 (dihydropyrimidinase like 2)
- HSD17B12 (hydroxysteroid 17-beta dehydrogenase 12)
- CLIC4 (CLIC family member 4)
- ACACA (acetyl-CoA carboxylase alpha)
- SLC2A6 (solute carrier family 2 member 6)
- HMGCS1 (3-hydroxy-3-methylglutaryl-CoA synthase 1)
- EBP (EBP cholestenol delta-isomerase)
- MKNK2 (MAPK interacting serine/threonine kinase 2)
- SC5D (sterol-C5-desaturase)
- INSIG1 (insulin induced gene 1)
- FDPS (farnesyl diphosphate synthase)
- MSMO1 (methylsterol monooxygenase 1)
- KAT6B (lysine acetyltransferase 6B)
- ELOVL6 (ELOVL fatty acid elongase 6)
- RELB (RELB proto-oncogene, NF-kB subunit)
- CTH (cystathionine gamma-lyase)
- KDM3A (lysine demethylase 3A)
- ALOX15B (arachidonate 15-lipoxygenase type B)
- CAST (calpastatin)
- TM7SF2 (transmembrane 7 superfamily member 2)
- PITPNC1 (phosphatidylinositol transfer protein cytoplasmic 1)
- SREBF2 (sterol regulatory element binding transcription factor 2)
- ACAT2 (acetyl-CoA acetyltransferase 2)
- STXBP1 (syntaxin binding protein 1)
- ELOVL5 (ELOVL fatty acid elongase 5)
- PRKCH (protein kinase C eta)
- CD46 (CD46 molecule)
- DDIT4 (DNA damage inducible transcript 4)
- ALDOC (aldolase, fructose-bisphosphate C)
- LPAR6 (lysophosphatidic acid receptor 6)
- HSPA6 (heat shock protein family A (Hsp70) member 6)
- DHCR24 (24-dehydrocholesterol reductase)

Decreased expression (27):
- ADAMTS5 (ADAM metallopeptidase with thrombospondin type 1 motif 5)
- EXOSC4 (exosome component 4)
- TIMM9 (translocase of inner mitochondrial membrane 9)
- SRSF6 (serine and arginine rich splicing factor 6)
- NOP56 (NOP56 ribonucleoprotein)
- NOP16 (NOP16 nucleolar protein)
- PTDSS1 (phosphatidylserine synthase 1)
- SLPI (secretory leukocyte peptidase inhibitor)
- HOMER1 (homer scaffold protein 1)
- EIF5A (eukaryotic translation initiation factor 5A)
- FABP5 (fatty acid binding protein 5)
- AQP3 (aquaporin 3 (Gill blood group))
- WNT5A (Wnt family member 5A)
- CRIP1 (cysteine rich protein 1)
- ZEB1 (zinc finger E-box binding homeobox 1)
- HMGCS2 (3-hydroxy-3-methylglutaryl-CoA synthase 2)
- RELN (reelin)
- XIST (X inactive specific transcript)
- GRWD1 (glutamate rich WD repeat containing 1)
- RRP1B (ribosomal RNA processing 1B)
- DNAAF2 (dynein axonemal assembly factor 2)
- SULF1 (sulfatase 1)
- PDLIM3 (PDZ and LIM domain 3)
- RRS1 (regulator of ribosome synthesis 1)
- GJA1 (gap junction protein alpha 1)
- SLC4A4 (solute carrier family 4 member 4)
- POSTN (periostin)
